Organism: Homo sapiens
Source: Harmonizome dataset Carcinogenome Chemical Perturbation Carcinogenicity Signatures
Set type: small molecule perturbation
Association: gene-small molecule perturbation associations by differential expression of gene following small molecule perturbation
Measurement: gene expression by L1000 assay

Increased expression (58):
HERC6, P4HTM, CIAO3, PMM2, CXCL2, JADE2, MLLT11, CDC45, HLA-DMA, EVL, LCN2, BTK, INPP4B, ADGRE5, PACSIN3, EZH2, DDX42, EGF, CEBPZ, NFIL3, ANO1, CCL2, OAS2, RIGI, IFIT1,
IKZF1, OAS3, PRR15L, ETS1, IFI44, CHST4, MX1, DGCR6L, IFI44L, TESK1, NFATC4, SH3D19, OAS1, DDX60, TBC1D31, RTP4, ECD, HHEX, CD180, CEBPD, ZMYM1, JAK2, RMI1, MX2, IFIT3,
IL22RA1, CXCL3, NFE2L3, MMAB, RSAD2, OXCT1, FMO1, ZNF318

Decreased expression (36):
PKIG, SLC35F2, GNAS, CAB39, NGRN, PPP2R5E, CCNB2, CDC25B, RGS2, SUPV3L1, FABP5, LDHD, FBXL12, HEATR1, AURKB, SCCPDH, CASP7, CRELD2, HMGCS1, TCTN1, YTHDF1, AQP3, CRTAP, ATP6V0B, NPTN,
CUEDC2, RNF115, FOXF1, MFAP4, TM2D3, LYPLA1, ILK, RNF167, USP6NL, CD177, LIMS2

Gene list: CRCGN013_HEPG2_24H:J03
3,3'-dimethoxybenzidine.2hcl 10.05 um perturbation at 24 h in HEPG2 (Carcinogenome)
